MCF7 RIGOSERTIB 10NM 24H
Homo sapiens, Enrichr library Sciplex Drug Perturbation Signatures 2025

Set type: genes differentially expressed after treatment with a drug or compound
Resource: https://jaspar.elixir.no/

Up-regulated or higher (498):
AACS, ABAT, ABCA3, ABHD11, ACBD6, ACTG1, ADAMTS19, AEBP2, AFF4, AFG2A, AK1, ANAPC5, ANK3, ANKRD13D, ANKRD27, AOPEP, AP2A1, AP3B1, APBB2, APOD, APP, APPBP2, ARB2A, AREG, ARFGEF3,
ARHGAP12, ARHGAP5, ARMC1, ARPP19, ARSG, ARTN, ASAP2, ASCC1, ATAD2B, ATMIN, ATP2C1, ATP5F1E, ATP6AP1, ATRX, ATXN1, ATXN2, ATXN7L1, B4GALT1, BAZ2B, BCAS1, BCAS3, BCL2L1, BICD1, BMPR1B, BOLA1,
BPTF, BRAF, CA12, CALCR, CALR, CAMK2D, CAMKMT, CCDC148, CCDC91, CCND1, CCNY, CCSER1, CD24, CDK19, CDPF1, CELF1, CEMIP2, CERS6, CFDP1, CHCHD2, CHD7, CHTF8, CLASP1, CLTA, CLTB,
CMSS1, COBLL1, COL12A1, COL5A1, CPA6, CREB1, CREBBP, CREBZF, CRK, CSNK2A2, CST3, CTNND2, CTSA, CTSD, CUX1, CXXC5, CYB561, CYRIB, DAAM1, DAND5, DCDC2, DCLK1, DDAH1, DDB1, DDB2,
DDX1, DHX9, DIP2A, DIS3L2, DLG1, DNAAF9, DNAJC3, DNAJC5, DNASE2, DNM2, DNMT3A, DOCK6, DOP1B, DSCAM, DSPP, DYNC1H1, ECE1, EEF1A1, EEF1A2, EEF1D, EEF2, EEIG1, EHMT1, EIF2AK2, EIF3B,
EIF4E, EIF4EBP2, EIF4G2, EIF4G3, EML5, ENOX2, ENSA, EP300, EPB41L1, EPB41L5, EPHA4, ERC2, ESYT2, ETF1, EXOC1, EXOC4, FAF1, FAM174B, FBXL18, FBXO28, FBXW11, FGD4, FNBP1L, FOXK2, FRAS1,
FUT8, FZR1, GAREM1, GDI2, GIGYF2, GIPC1, GNAI2, GNPDA1, GPD1L, GPHN, GREB1, GTF2IRD1, H2AC6, H3-3B, HECTD1, HELZ, HELZ2, HIP1, HMCN1, HMGN1, HOOK3, HSH2D, HSP90AA1, HSP90AB1, HSPA5,
ILF3, IMMP2L, INO80D, INPP4B, IQGAP1, IRAK1, ITGB5, ITPK1, JAK1, KCNK15, KDELR1, KDM5B, KDM6A, KIDINS220, KIF16B, KIF5B, KMT2C, KTN1, KYAT1, KYNU, LARP1, LARP4B, LDLRAD4, LEPROT, LGALS3,
LMBRD2, LNPEP, LONRF2, LRBA, LRCH1, LRPPRC, LSM14A, LSR, LUC7L3, MACC1, MACROH2A1, MAGT1, MAP2K2, MAP3K1, MAPT, MARCKS, MBD5, MCCC2, MCFD2, MDM2, MDM4, MED13L, MED15, MEF2A, MEIS1,
METTL25, MGMT, MIB1, MICAL3, MKLN1, MLLT3, MLPH, MNAT1, MREG, MRPL19, MRPS21, MSI2, MTFMT, MTPN, MUC16, MYCBP2, MYH9, MYL12A, MYO1B, MYO9A, MYOF, NALF1, NAV1, NBEA, NCKAP5,
NDUFS1, NEBL, NEO1, NF1, NHS, NKTR, NMT2, NOC2L, NONO, NOS1AP, NR2C2, NR2F2, NRBP1, NRCAM, NRP1, NUBPL, NUP210L, OCLN, OGA, OLA1, ORAI2, OSBPL10, OSBPL8, OSBPL9, OSTF1,
OTUD7A, PABPC1, PAFAH1B1, PAPSS2, PARD3, PARD6B, PARP14, PATJ, PAXBP1, PCED1B, PCSK6, PDIA4, PDLIM5, PDZRN3, PGR, PHC3, PHF14, PHF20, PI4KA, PIK3R1, PIP5K1A, PITPNC1, PKN2, PLK2, POLG2,
PPFIA1, PPM1D, PPM1L, PPP1R12A, PPP2R5A, PRELID3B, PREX1, PRICKLE2, PRKCE, PRKCSH, PRP4K, PRPF40B, PSD3, PSPC1, PTK2, PTPN14, PTPRE, PTPRF, PTPRG, PTPRK, PTRH2, PUM2, PUM3, PUS7L, R3HDM2,
RAB2A, RAB31, RAB3D, RAB7A, RABGAP1, RABGAP1L, RACK1, RALGAPA2, RARS1, RBM33, RBM39, RCL1, RDX, RERE, REST, REV3L, RFX7, RGS6, RILPL1, RNF138, ROCK1, ROCK2, RPL11, RPL12, RPL18,
RPL23, RPL29, RPL31, RPL37, RPL37A, RPL38, RPL4, RPN1, RPS14, RPS17, RPS19, RPS2, RPS21, RPS27, RPS27A, RPS28, RPS3, RPS4X, RPS6, RPS8, RPSA, RRBP1, RSF1, RSL24D1, RTKN2,
SBF2, SCCPDH, SCFD2, SCUBE2, SEC22A, SECISBP2L, SEPTIN7, SET, SEZ6L2, SGCG, SGMS1, SGPL1, SH3KBP1, SHANK2, SHISA5, SIL1, SLC12A2, SLC38A2, SLC7A1, SLC7A2, SLC9A7, SLCO3A1, SMAD3, SMARCA4, SNX1,
SPTAN1, SPTLC2, SRBD1, SREBF2, SRSF4, SS18L1, ST8SIA4, STAU1, STRN3, SUCLG2, SULF2, SUMO2, SUPT6H, SYNCRIP, SYTL2, TAF1D, TANK, TAOK1, TAOK3, TASOR2, TASP1, TBC1D1, TBC1D16, TBC1D22A, TBX2,
TCF12, TENM3, TET3, TFAP2C, TFF3, TGFB2, THADA, THSD4, TIAM2, TM7SF2, TMED4, TMEM120B, TMEM164, TMEM178B, TMEM64, TMSB4X, TNS3, TOP1, TOP2B, TOX4, TPD52, TPT1, TRAPPC9, TRIM33, TRNT1,
TRPS1, TSC22D1, TSC22D2, TUBGCP5, TULP4, TXNDC15, UACA, UBA52, UBE2D2, UBE2E2, UBE2H, UBE2Z, UBE4A, UBR5, UCP2, UGCG, USP1, USP22, USP32, USP9X, UTRN, VAMP8, VGLL4, VIRMA, WDFY3,
WDR33, WWC1, WWOX, WWP1, XBP1, XPO1, YEATS2, ZBTB10, ZBTB20, ZC3H13, ZDHHC7, ZKSCAN1, ZMIZ1, ZMYM2, ZMYND8, ZNF148, ZNF185, ZNF217, ZNF398, ZNF721, ZNF786, ZNRF1, ZZZ3

Down-regulated or lower (500):
PAN3, TOP2A, PRRC2C, MYBL1, VDAC2, PRTG, ARID2, LDHA, SZRD1, CRYBG1, TPM3, PALLD, RHEB, RNGTT, GON4L, WDHD1, SETD7, SLC4A10, HNRNPUL1, TMBIM6, S100A13, HMOX2, DDX6, RNASEH1, PIP4K2A,
SYNE2, NDUFS5, ATP5F1B, E2F3, LMNA, COPB2, MACROD2, SIPA1L3, ATP2A3, CAMK2G, SOX4, AMZ1, BRD4, MRPL41, ATP9A, DNAJC11, PHB2, AKAP1, ITPKC, MZT2B, GPR107, POLA2, AHCTF1, SEC31A, SIPA1L1,
GNAS, INTS8, RPS5, KIF18A, SPAG9, HCFC1, HPCAL1, STK24, MAD1L1, EPHA6, TMCC1, FAM222B, HIF1A, RPL21, RBM15, SYNGR2, COPS3, TRPM7, PDXDC1, AP2M1, SRMS, MAP4K5, CEP78, TBL1X, FBXO11,
PPP3CA, PBX3, FANCD2, ZNF292, ERBIN, THRB, FAM120A, MPHOSPH9, UTP14A, GPC6, MIDEAS, HSPB1, ALMS1, CMIP, BCLAF1, MTMR3, SYT1, CDC27, LTB4R, UBAP2, PTMS, NCOA6, AGAP1, NDUFAB1, CELSR2,
SYNJ2, UBC, ADGRV1, RPL23A, RPS16, TPI1, IARS1, MYO16, ARID1A, CLU, UBE2N, TNKS2, SETX, TRAFD1, TLE1, AGR2, BRIP1, NRG3, GRHL2, FLYWCH1, TOGARAM1, PSEN1, CALM1, GINS1, OPA3,
SLC39A6, ERC1, EHBP1, PHYKPL, NT5DC1, RPS6KB1, FAM133B, PRKCA, DNAJC7, MACF1, PHF12, RREB1, FUS, MCM6, NIBAN2, PCNT, ATRAID, LATS1, DOCK5, GREB1L, ZNF331, HECTD4, LRIF1, GALNT6, LMNB1,
LARGE1, IFITM3, KRT8, ARID1B, PKM, NHP2, PACS1, LURAP1L, RPRD1A, TSEN54, TRERF1, MTMR12, PIK3C2A, FLII, SP3, ALDH6A1, AP2S1, SUPT4H1, GLE1, TAF3, RALGPS1, TCERG1, CERS4, ZNF875, ATP5MF,
TMEM65, MCM10, SRPK1, ARHGAP21, SPOP, SRGAP1, MAP7, CDK17, MAML2, MCU, APOLD1, SPOPL, UGDH, DPM1, VCP, PLXND1, LNX1, BSG, XPO4, EMSY, ABL1, BCAS4, TAGLN2, GTF2I, SECISBP2,
SMCHD1, RSU1, AZIN1, MB21D2, FLOT1, GFRA1, RRP36, USP3, ATP8B1, PRRC2B, MYL6, KRT19, CACYBP, RTF2, MAP3K5, MGST1, DNAJC1, CYBA, XPO6, KIAA0319L, ENTPD5, HECW2, CCT2, LRMDA, ELF2,
SAPCD2, CNKSR3, SLC35E3, G2E3, LRRFIP2, LCORL, PGRMC2, CORO1B, SLC30A6, COP1, STK40, CD81, AGAP3, DENR, PLEKHG2, CCDC125, VRK1, BRCA1, CARHSP1, RNF169, MYH14, RAD51B, BMP7, VKORC1, ARL15,
CENPF, GNAQ, CHN1, CCDC57, IFI27, ZNF609, RAD18, POGZ, SPAG1, KIF21A, TMEM63B, AKAP9, FANCI, MSH2, ESR1, CAPZB, USP34, USP6NL, KIF20B, PPIA, RPRD2, AKAP10, PKN1, PCBP3, PACSIN2,
LDLR, MGAT5, OSBPL2, TPM1, RAB40C, RNF216, CAPNS1, FRYL, NBPF10, NHSL1, CCT3, CLOCK, MAP3K20, PPP2R2D, RHOA, MYO5C, KIAA1671, TUBA1A, EPRS1, NR2F6, OTUB1, GLG1, EPS15L1, TAC4, ANAPC16,
DHCR7, CUEDC1, EMP2, LMBR1, L2HGDH, KANTR, PDS5B, HDAC8, ZRANB1, IRS1, GLCCI1, ZFHX3, TBL1XR1, SCD, ASCC2, EMC3, RPL36, OFD1, FLNB, C2CD3, SKA2, NTN1, PPM1E, ASPM, MROH1,
NCOA3, LRP1B, SQLE, TUBD1, RMND1, MTCL2, BOD1L1, MECOM, CENPP, NCAPD2, SMIM44, MYO19, DLGAP3, FBXL20, CLDN7, MAP3K2, VPS72, GPATCH8, TFF1, PMEPA1, DENND1A, ODF2, TNPO3, PTPN6, ITM2B,
BRI3BP, IGF1R, APTX, SF3B3, FGF12, PUM1, GPATCH2, SLC24A3, SLC1A5, PTGES3, IDH2, CDK13, MASTL, PLEKHA7, FDPS, COX8A, ANKIB1, SRPK2, DHTKD1, GAPDH, INTS2, TAB2, SPIDR, TTC6, LGALS3BP,
IFI6, TRAPPC1, GART, PHIP, SPATA13, CS, GNPTAB, GNB1, TCF7L2, ENOSF1, GPATCH4, KRT18, ALCAM, RHPN2, ASF1B, SLC38A10, FOXO3, EMCN, PA2G4, PRLR, MKI67, EEA1, CYP1B1, GPR137, CALCOCO2,
LPP, GATA3, SERINC5, RNF168, RAPH1, UNK, MAML3, POLR1A, RCOR1, SLC31A1, PDZD2, MAGI3, TUBA1B, TNRC6B, SLC25A43, KDM3B, ZNF804B, KIAA1958, TMED10, RANBP9, CDV3, NSD2, UBL4A, DLG5, NDUFS8,
SF3B2, RHOBTB3, SDHA, TRIP12, KAT6B, MORF4L1, RFWD3, EXOSC1, RNF149, DCAF17, RAP1B, PACS2, NFE2L2, ELOVL2, PPM1H, SHPRH, BZW2, HNMT, KDM2A, ATIC, ELOF1, YWHAZ, TUBB, ASH1L, KHDRBS1,
PRR11, IDE, ZER1, SNX10, ZNF638, ANKS1B, PARN, HS3ST3A1, TMPO, NDC1, LNX2, ENO1, FKBP4, MARCHF7, UBA1, THOC7, MESD, TXNRD1, DHFR, ATP6AP2, RNF213, LRP10, MAP4, ABL2, TTF2,
TUBB4B, RAB11FIP1, KIF2A, DCPH1, IRS2, SPCS1, SRP54, MARK3, TPM4, SNX13, TEAD1, TRIM37, CAPZA2, KIF11, UBAC2, RRP12, LRCH3, PSMD14, RLF, ALG8, TBC1D9, FBL, FMN1, CTSH, ZFYVE21
